CPC014 HT29 6H-s1017-10.0
Homo sapiens, Enrichr library LINCS L1000 Chem Pert

Set type: genes differentially expressed after treatment with a drug or compound
Resource: https://clue.io/

Up-regulated or higher (38):
CACYBP, ARHGAP28, CLPX, MAPKBP1, ATXN2L, NPHP4, CCL8, CACNA1D, EPOR, AIRIM, C5, EP400, CBFA2T2, EHD2, ADH5, NAXD, DYNLL1, GPR12, PROS1, CYP2A7, CA12, HUS1, BATF, NOTCH1, IDUA,
DLGAP4, CYP2C9, CFAP45, CCKBR, CHRDL1, ACOX1, CYP1A2, CDHR1, CLCN7, APOE, ABL1, DSG2, GM2A

Down-regulated or lower (23):
- AAK1 (AP2 associated kinase 1)
- ABCA5 (ATP binding cassette subfamily A member 5)
- ABCA6 (ATP binding cassette subfamily A member 6)
- ALX3 (ALX homeobox 3)
- AURKA (aurora kinase A)
- BAHCC1 (BAH domain and coiled-coil containing 1)
- CACNA1I (calcium voltage-gated channel subunit alpha1 I)
- CDC14B (cell division cycle 14B)
- DDX31 (DEAD-box helicase 31)
- ENPP1 (ectonucleotide pyrophosphatase/phosphodiesterase 1)
- EPHA3 (EPH receptor A3)
- FAM149B1 (family with sequence similarity 149 member B1)
- GFAP (glial fibrillary acidic protein)
- GRN (granulin precursor)
- HDAC6 (histone deacetylase 6)
- HUS1 (HUS1 checkpoint clamp component)
- ITCH (itchy E3 ubiquitin protein ligase)
- LDLRAP1 (low density lipoprotein receptor adaptor protein 1)
- LPGAT1 (lysophosphatidylglycerol acyltransferase 1)
- NRAS (NRAS proto-oncogene, GTPase)
- PTPRC (protein tyrosine phosphatase receptor type C)
- SMNDC1 (survival motor neuron domain containing 1)
- TRPM3 (transient receptor potential cation channel subfamily M member 3)
